Compound: meropenem
Species: Homo sapiens
Database: DSigDB
Evidence: expression signature from Connectivity Map microarrays

Down in HL60 cells (2):
ATXN7L3B LINC00273

Down in PC3 cells (5):
SLC11A1 GTPBP4 JUN KRI1 PA2G4P2
